Set: mephentermine-2563
Species: Homo sapiens
Database: Harmonizome dataset CMAP Signatures of Differentially Expressed Genes for Small Molecules
Set type: small molecule perturbation
Association: gene-small molecule associations by differential expression of gene following small molecule perturbation
Measurement: gene expression by microarray

Increased expression (98):
SHB ZBTB7B RGS13 FOXG1 BTF3P11 ZC3H7B CD52 ITGB5 ARMCX1 ENPEP CRABP2 PPFIA4 RPS4Y1 ACE CLIC2 PARP11 UBOX5 OSBPL10 TRPM1 NCOA2 SGSH TRO SLC67A1-AS HSPA6 FGL1
JMJD6 HTR5A KLHL1 MTCP1 PIERCE1 FTH1 MRC2 TMT1A SLC6A8 IQSEC1 KCNF1 TMEM140 SLC16A3 RHOH LBX1 CNTFR ANO1 PALLD MMP19 CD160 EFEMP2 GPNMB CD69 CR1 ADAM12
MYBPH ANK3 COL7A1 SNAPC2 FCGR2B NBR2 COL14A1 RGS6 MIER2 B4GALT1 ENO2 CD6 CD59 ARHGEF9 SIGLEC6 FAM106A PHF20L1 TMEM45A ZNF235 CHRNA3 LPAR3 NUDT18 MX1 SPATA20 STK24
PIK3R4 THPO BIN1 EPAS1 EMP1 MED25 PARP3 PNOC MCM3AP KLF3 COL1A2 MDFI RAD51B H4C1 NMU CCL20 PKN2 PRKACG CHRNA4 RPS6KA6 PLOD2 EDN3 PRM2

Decreased expression (98):
RIN1, SIDT1, ZNF232, SULT1B1, ELOA2, KCTD20, USP20, GTF2I, MBTPS2, SLC20A2, NIP7, ADAMTS1, LOXL3, MRPL12, RUVBL1, PFKM, CCNF, ZNF74, GNG3, DDN, CENPA, TPX2, DFFB, ALDH18A1, NR1D2,
ADAM15, KPTN, SIK1, TXLNG, FBXL6, PPP1R3C, DOLK, RANGAP1, KIF23, SLC3A1, LGR4, DEAF1, GPHN, TMEM115, AKTIP, RNF122, EEF2KMT, RRP9, GNB1L, DGCR11, SIL1, ARRB1, PPAN, EXD2, CCNB1,
LAMP5, MLC1, CDC20, NSD1, CTSG, AXIN1, HAUS7, GRAMD1B, CDK20, PLA2G12A, ELAC1, CD3D, TLR4, SNX16, KLF1, CD320, DEF8, TESK1, ELP5, ZNF197, USP5, GMEB1, DGAT1, UBIAD1, PDCD11,
MRPS34, UPK3A, OSGEPL1, HP, ANO10, GPR27, GCDH, SARS2, CDK3, TEC, ZFTA, ZDHHC14, DPH2, COA7, ZNF254, TTC27, ZNHIT2, GCLM, PWP2, VCPIP1, SMYD5, CHML, FAM53B
